Gene list: LJP006 MCF7 3H-NVP-TAE684-10
Species: Homo sapiens
Database: Enrichr library LINCS L1000 Chem Pert
Set type: genes differentially expressed after treatment with a drug or compound
Resource: https://clue.io/

Up-regulated or higher (93):
NFIL3, IER3, PALLD, SLC39A6, CPE, KCNK1, TIPARP, TSC22D1, PMAIP1, TOB1, AQP9, SERPINF1, BIRC3, TNFAIP6, LGALS4, MT1E, SLC1A4, EIF5A, CRIP1, CRLF1, ISG15, CFH, CXCL3, EMP3, SAA4,
COMP, SDC2, POSTN, CXCR4, PDGFRL, RGS2, CCL20, PLA2G2A, CXCL5, S100P, HOXA5, PCSK5, IGFBP3, PLBD1, VCAN, COL15A1, CCN3, FOS, SORD, IL1R2, LGALS3BP, SAT1, COL1A2, TUBB2A, COL1A1,
ARG1, COL6A2, AKR1B10, PLOD2, TRBC1, SERPINA3, ROBO1, HES1, BCL2A1, FN1, PPP1R3C, CYP1B1, P4HB, DSP, ORM1, ELOVL4, CDH1, CD55, SFRP1, AREG, IL1RN, FBN1, GPX2, GPX3, KLK11,
CDKN1B, THBS4, TMEM45A, C3, DAPK1, IRS2, IFI6, LYZ, TRD, TGFBI, COL14A1, CXCL8, TRDV3, STEAP1, CSGALNACT1, RRAD, SQLE, DDIT4

Down-regulated or lower (40):
- AURKA (aurora kinase A)
- BCL2 (BCL2 apoptosis regulator)
- BRCA1 (BRCA1 DNA repair associated)
- C1QB (complement C1q B chain)
- CCNA2 (cyclin A2)
- CCNE2 (cyclin E2)
- CCNF (cyclin F)
- CENPA (centromere protein A)
- CHD7 (chromodomain helicase DNA binding protein 7)
- CRIM1 (cysteine rich transmembrane BMP regulator 1)
- CTSB (cathepsin B)
- DAB2 (DAB adaptor protein 2)
- DKK1 (dickkopf Wnt signaling pathway inhibitor 1)
- EED (embryonic ectoderm development)
- EFS (embryonal Fyn-associated substrate)
- EGR1 (early growth response 1)
- EIF5 (eukaryotic translation initiation factor 5)
- GRIA2 (glutamate ionotropic receptor AMPA type subunit 2)
- HMGCS2 (3-hydroxy-3-methylglutaryl-CoA synthase 2)
- HOPX (HOP homeobox)
- IL13RA2 (interleukin 13 receptor subunit alpha 2)
- JADE2 (jade family PHD finger 2)
- LMO2 (LIM domain only 2)
- MAGEA3 (MAGE family member A3)
- MAGEA6 (MAGE family member A6)
- MAN1C1 (mannosidase alpha class 1C member 1)
- MAT2A (methionine adenosyltransferase 2A)
- NR2F1 (nuclear receptor subfamily 2 group F member 1)
- PIP (prolactin induced protein)
- POLE2 (DNA polymerase epsilon 2, accessory subunit)
- PRKD3 (protein kinase D3)
- PTGDS (prostaglandin D2 synthase)
- RIN2 (Ras and Rab interactor 2)
- SCG5 (secretogranin V)
- SFTPA2 (surfactant protein A2)
- SLC2A5 (solute carrier family 2 member 5)
- SMAD3 (SMAD family member 3)
- SUV39H1 (SUV39H1 histone lysine methyltransferase)
- SYNE3 (spectrin repeat containing nuclear envelope family member 3)
- TBP (TATA-box binding protein)
